Organism: Homo sapiens
Source: Enrichr library HDSigDB Human 2021
Set type: gene signatures collected for Huntington's disease research
Resource: https://www.hdinhd.org/

Genes (12):
EMID1, EPAS1, LTO1, LUC7L2, MFSD2B, PFKL, RAB31, RUSC2, SS18L1, TBXAS1, TOLLIP, TPM3

Gene set: Genes Changed In Dorsal Root Ganglia Of Dox Treated FRDAkd Mice At 12 Wk GSE98790
Study: GSE98790
